A549 CERDULATINIB 1ΜM 24H
Homo sapiens, Enrichr library Sciplex Drug Perturbation Signatures 2025

Set type: genes differentially expressed after treatment with a drug or compound
Resource: https://jaspar.elixir.no/

Up-regulated or higher (499):
MYADM, SON, COX8A, PRKACB, BAZ2A, FLII, PCNA, SLC35F3, RPS3, TOP2A, HELB, VAV2, VRK2, SLC7A7, SEL1L3, SHCBP1, PNPT1, MRPL19, ANKS6, DENND4C, POMT2, MKI67, STIP1, BRD3, MYLK,
NQO1, PLEKHA7, SLC25A12, MYPOP, SYTL2, KHSRP, GAREM1, SERPINE1, H1-3, GK5, PTP4A2, DENND5B, MECP2, TMEM135, ZNF248, TMX1, PGRMC1, TRIM44, GNPDA1, CAPN7, SFTPA2, RACK1, MFHAS1, ZNF704, FIGN,
MED27, ECD, CRTAP, PCSK6, MRPS18B, SSR1, CMIP, ATXN1, ZDHHC7, AURKAIP1, MYCBP2, COX6B1, HSPG2, PDE12, SCAPER, TMBIM6, USP42, DAD1, CD81, SERINC3, TPM4, SLC9A2, ACBD5, PSMC4, COL4A3,
EIF1, RAD18, EIF5B, ARID1B, PABPC1, KCNH8, API5, VPS13A, RRBP1, STAU2, PPP3CA, CCT4, RPL13A, UBE2I, MAPK14, TMSB10, CSE1L, DUSP4, PDZD8, PIK3C2A, LCOR, KRT81, MESD, FAM117B, ROCK2,
NDUFB9, HDHD3, DBI, POTEF, PLOD3, ADGRG6, CDC42BPA, DDRGK1, PRIM2, EPN1, SLC25A43, DMXL2, MYO19, VCP, KDM2A, AKR1C3, MTM1, LIPH, PSMB5, HSP90AB1, MPDU1, NCAPG2, BAZ1B, HNRNPR, UBL4A,
AP2B1, RBM15, SLC16A5, DDI2, ZNF43, REX1BD, BBS9, TNFRSF1A, LRIF1, DYNC2I2, RPL31, HSPA8, DCTN1, YWHAZ, ABI2, LIN9, PHPT1, DENND1A, IMMT, LRBA, KPNB1, RPL38, LASP1, ARL15, TMPO,
CPLX2, TOB1, S100A6, JAG1, DELE1, SUPT5H, IGF2BP3, ARHGAP21, ACTN4, TRAPPC9, KRT8, KMT2C, EPHX1, EXTL3, FBXL4, GOT2, NFIB, RPRD2, USP7, TPR, PITPNA, GCLC, DCAF6, FTL, NRG2,
VPS72, OAZ1, RPL18, TP53I3, NDUFAB1, TSPAN4, RPS6, ZNF292, MRPL13, NCAPD2, LGR4, TPX2, ADD3, PA2G4, ITPK1, RPN1, MTCL1, AFTPH, DDX3X, KIAA0232, CANX, LAPTM4B, DHRS7, TRMT112, CARMIL1,
NSUN5, FADS2, PSMD8, HSP90AA1, ISG20L2, TMEM167A, AKR1C2, CAPNS1, TALDO1, DNAJC9, TUBB, RPS4X, RPL35A, CEACAM6, CHN1, CEPT1, IRS2, ILF3, RPL29, RBBP8, SOCS4, ATP2B1, PTPRK, MYH9, ATG7,
PDE10A, FAM174C, CUEDC2, MZT2A, DSPP, RSL24D1, DNAJC22, RHOBTB1, TACC1, RBM33, UBA6, CYP1B1, PCLAF, S100A11, SYNE2, BCAS1, MISP, RPLP1, BRCA1, DGKG, MYO9B, XPO1, RPLP2, MZT2B, ADAT1,
SPOPL, CPEB4, TRAM1, RFWD3, DHRS7B, CENPK, SSR3, MCM4, NCKAP1, FAM169A, ACTG1, VKORC1L1, PYGB, H2AZ1, PHF20L1, HSPH1, DAXX, AKT3, PTPN4, ZRANB3, TM4SF1, PHF14, FBXW7, MSH3, PPARG,
SYNGR2, ARAP1, COX7C, COX7A2, CDK1, PBX1, HELLS, YWHAB, TK1, RPS21, CPQ, PPP4R2, ALDH3A1, LITAF, NEDD1, XIAP, CEP350, SPTBN1, DHCR24, SHTN1, TCERG1, GALNT1, CD151, PPM1H, PKM,
GINM1, AKR1C1, PAPOLA, SRGN, MATN2, STT3B, RNGTT, NACA, ARSD, STARD3, PFN1, LDHA, SLC48A1, CEP128, MAP3K11, SPATS2L, PRKDC, DPP9, GPD2, CD109, VTI1A, CKAP4, S100A4, PHB2, GLI2,
HLTF, GART, RDX, MTX2, ASTN2, DCAF7, MGME1, BAD, HNRNPAB, KRT7, ATP6V0D1, TLN1, SUMF2, NUCKS1, S100A10, RPS27A, IL13RA1, CELF1, NUP107, CKAP2L, ANXA2, SLC25A13, METTL16, ANP32A, HTATIP2,
NDUFAF6, UBA52, SP3, DEK, LIN52, MUSK, JMJD8, SNRPD2, PLS3, FBXL17, ARHGDIA, MB21D2, NDUFAF2, SLC12A2, PCBD1, MPZL1, ATXN7L1, ALDH3A2, GPBP1, SLC3A2, NFE2L1, SLC7A11, CAPN2, RPS2, CAPN1,
SLC1A5, SCMH1, SLC7A5, CPSF2, PLEKHA6, ENO1, GDI2, DYNC1H1, PTBP3, HIPK2, GPS1, PHIP, MTHFD2, PCDHB16, BZW2, SLC25A1, SYMPK, ATL3, CENPP, ST3GAL1, PPIB, RAD9A, NOP56, GOLGA3, IER3,
MTPN, PTMS, SET, UBE2Z, G6PC3, EEF2, PCGF6, FBXL5, ASPM, MRPS18A, SPIRE1, OTUD7B, NBEAL1, SRP72, RNF115, PIGT, OST4, METTL6, EMSY, TNPO3, NEMF, FAF1, TCP1, CLTC, NPM1,
TTBK2, BRI3BP, RYBP, MCFD2, ECE1, ABHD2, KRT19, GRID1, LY6E, TESC, HMGA1, GINS4, BCAP29, CDC42EP4, MRPS34, GAPDH, POLR3A, CCND1, CCT2, PSMD1, ALDH1A1, ARID1A, DAND5, LOC112694756, CLU,
GMCL1, STOM, RNF121, TPM3, TNKS2, APLP2, NOTCH3, ATP5F1B, PCYOX1, TGFBR3, DHX8, RNF40, AKR1B10, ITM2B, PFKP, IRAK1, TBL1XR1, IL10RB, SFPQ, FLNA, TRIM16, FTH1, ZNFX1, NAP1L1, SEPTIN11,
PLEC, BTBD7, CXCL5, ECT2, PRPF40A, CALM2, UBTF, ZFAND5, PPP1CA, NOLC1, SCARB2, NCOA2, SCD, LMAN2, PTGES3, NPRL3, ZFP30, STARD7, CTSC, CHCHD10, RPS19, BRCC3, KRT18, SLC25A17

Down-regulated or lower (500):
TFB2M, CSNK2A2, GEN1, RBFOX3, MGA, MAST4, FCHSD2, SHANK2, RNF149, SH3D19, TNRC6B, TNS3, TACC2, HNRNPC, NR3C1, LRMDA, PDLIM5, VMP1, LPP, PLA2G4A, IGFBP3, PLCXD3, TMEM245, SUPT3H, ABCC3,
HIF1A, MCM8, CACNA1D, MACROD2, CCDC57, RBMS1, KMT2D, RAP1B, ATP2A2, PARD3, ABHD3, TXNRD1, RBM23, PTPRM, EPN2, FOSL1, SEMA3A, SRGAP1, CHST11, CDK19, OSBPL10, ZBTB35, TOM1L1, UBE2K, ANKRD10,
XPC, THSD7A, NEDD4, MAPK1IP1L, TCF25, SAMD4B, CA12, ZFX, GMDS, ZNF207, BAZ1A, YWHAQ, RIN2, BRAF, ABL1, RREB1, FCGBP, MBTD1, RNF213, TNPO1, KAT6B, ABTB3, GALM, FANCA, CNOT2,
ZMYM4, PAPPA, GPRC5A, MUC5AC, MED13L, DLGAP3, PKN2, RAP1GDS1, FMNL2, ZNF638, RPL37, FGG, PARD3B, FGD4, SLC22A23, PRKCE, ASAP1, FBXL20, DOCK5, LARP4, ERC2, UBE2H, TBC1D9B, TASOR2, ARB2A,
FAM13A, EHBP1, NBEA, GPCPD1, ZSWIM5, WIPF1, B4GALT5, HERC2, TSC22D1, PUM2, SEC24A, HOMER2, RNF19A, PDE4D, MAP4K4, SOS1, ZNF407, GFPT1, RPL23A, GPATCH8, MYO10, CYB5B, URI1, STAT3, RHPN2,
VTA1, TNRC18, SNX13, HDAC8, RHEB, PDE3A, ACIN1, USP8, PSEN1, PPP6R1, IGF2BP1, DDX56, MYO5A, CDK8, ETFA, PTPRG, SENP6, SLC4A7, DEAF1, PDE7A, MCU, AKR1A1, BABAM2, SEC22A, NFIA,
POGZ, ARHGAP12, NRDC, NCAPG, NCOA3, TBCE, RBPMS, DIS3L, EIF4G3, RNF145, APBB2, BMPR1A, HSPA5, TRA2B, ACER3, CD44, TTC28, VPS54, PPM1B, GLG1, FBXL7, DMWD, TMEM65, ANXA4, RERE,
PPP2R5E, HUWE1, CNTN1, RBMS2, RHOBTB3, UBE2D2, MYO1E, USP3, ANKRD17, AOPEP, PRKCA, BAIAP2L1, UBE2Q2, ATXN2, ILRUN, RPS16, HIP1, KLHDC10, FTO, SMG6, ZFAND3, DNMBP, LUC7L, VASP, SMIM44,
RBM39, POU2F1, UBE2O, LPGAT1, MPHOSPH9, FRK, TOM1L2, UBA2, ENSA, NBPF15, SPATS2, ELOF1, TJP1, SPAG9, ATAD2B, DIAPH3, FYCO1, MICU1, RRAS2, GTF2F2, ZBTB20, IGF1R, RBMX, LTBP1, YWHAG,
TRIP4, SMIM14, SUMF1, PAN3, BCL2L13, PLCB4, TTC19, APPBP2, PM20D1, C5, SLC6A6, ARHGEF11, NPAS2, RILPL1, ECPAS, COPB1, NKTR, MARCHF6, SMAD2, GOLM1, PLPP1, ZNF609, FBN2, MUC5B, ELL2,
NCOR2, CUL4A, MLLT10, UBE2B, PPP1R9A, AGMO, FRMD3, RAB2A, DSTYK, SMURF2, BCAS3, FAM107B, TBC1D22A, AGAP1, DDX52, PLD3, ASPH, R3HDM2, ST8SIA4, KANSL1, TCF20, SERINC5, JMJD1C, EPC1, ALCAM,
GON4L, ERO1A, EXOC6, TBC1D8, NT5C2, PPP1R13B, AKAP13, DNMT3A, NHSL1, SYT1, SLC20A2, SIK3, TMEM120B, NAA50, PLIN3, TMC5, FBH1, DSCAM, PTGR1, RTN3, GIGYF2, COMMD1, TEAD1, NOSTRIN, CACNA2D1,
VPS35L, RBM6, TGFBI, CAMKMT, CUL3, WWTR1, RAD51B, SERPINA2, ARIH1, DCBLD2, GOLM2, RBM47, CAMK1D, ADCY9, DDX51, GPATCH2, NR5A2, PRRC2B, KCMF1, CDK13, SLC38A1, TRPM7, ACSL3, DNM2, MMAB,
ADNP, TP53, R3HDM1, KYNU, KMT2E, EHMT1, NRG1, MEGF9, ARHGAP24, NAV1, EVL, AHCYL2, CUX1, BBX, AKAP12, TFDP2, ZNF644, ZKSCAN1, TMED3, AAGAB, PCNX2, SLC38A2, KIF13A, DHRS3, ASXL1,
PITPNM2, WWP2, TRERF1, KTN1, PHACTR2, PSME3IP1, CEMIP2, SSH1, YAP1, AGFG1, SIPA1L3, CD59, TRA2A, RPAP2, MLPH, ATP6V0A1, BTBD9, ARHGEF3, CFH, RHBDD3, PUS7, TRIM24, TLK1, ABLIM1, NLN,
CLSTN1, DIP2B, LARP1, USP9X, YARS2, CDC42SE2, RAB1A, MGAT5, TFPI, GSR, EGFR, DOCK4, MYO9A, GALNT15, MIS18BP1, TMEM131, CTSD, INPP4B, TTC3, SLC23A1, DAPK1, NUP98, DMXL1, ZNRF3, AHI1,
TPD52L1, CDK12, PRKCSH, LARGE1, GOLPH3, UBE2R2, ARHGAP26, SEMA3C, PATJ, ST3GAL3, NRF1, NUFIP2, EFNA5, APP, SQSTM1, AUTS2, CDC42BPB, PRKAR1B, NINL, TAF2, DYM, CHD9, GTF3C1, GRAMD1B, CYP24A1,
STK24, SPG11, USP25, UNC13B, LGALS12, KLF5, DIS3L2, HERC4, CYP4F3, MBD5, LONP2, GDNF, CMTM4, PTK2, FN1, DIDO1, ABCC4, FNDC3B, ZMYM2, TMCC1, ATXN10, CSTPP1, COL18A1, NFAT5, MLLT3,
FGD6, TMTC2, SETBP1, LDLRAD3, NSMCE2, CAVIN1, STX8, RABGAP1L, PRELID2, PIGL, C2CD5, FILIP1, TAOK3, NSD1, SAE1, HM13, CNTNAP3B, MAML3, TTF1, PAPSS2, TCF7L2, PTGES2, SMAD3, TCF12, ULK2,
CLIP1, GBE1, ZCCHC7, RSPO3, ARHGAP29, LETMD1, ANKRD44, CCT8, NEDD4L, RARS1, PLOD2, VPS51, LIMCH1, JUP, BICC1, DHX57, LRRK1, DHTKD1, MIA2, MGLL, ZNF280D, TKT, MOK, WNK1, CDR2
